Organism: Homo sapiens
Source: Harmonizome dataset Tahoe Therapeutics Tahoe 100M Perturbation Atlas
Set type: drug perturbation
Association: gene-drug perturbation associations by differential expression of gene following drug perturbation
Measurement: gene expression by RNA-seq

Increased expression (100):
FAT1, HSPA5, EEF2, LOC112694756, EIF4H, NDRG1, HERPUD1, HSP90AB1, PLEC, HDLBP, ERO1A, WDR45B, CTBP2, MYH9, FTH1, HSPD1, PPP1R15A, KRT18, CALR, GNPDA1, TUBB, RPL3, TMBIM6, SRRM2, PRRC2A,
SLC25A6, FLNA, HYOU1, PER1, RBPJ, SLC6A6, HNRNPA1, GANAB, RNF213, RNF43, ARF1, HNRNPD, DDIT4, ATXN2L, SEC24C, ARCN1, KAZN, TMED2, FOXO3, GOLGA2, TPM3, FAM117B, ZCCHC7, MLEC, SCARB1,
CDK5RAP3, HOXB3, FNDC3B, CNOT2, CCND1, RPS4X, RNASE12, AP2M1, SURF4, PTBP1, ASS1, UBE2E2, PDIA6, HOOK2, SRP54, SF3B1, RBCK1, CADPS, SHMT2, IARS1, NUMA1, GRB10, OBSCN, JUP, HOXB9,
ZNF24, SEC61A1, RPS9, MANF, SERP1, NFXL1, HNRNPH1, SND1, KHNYN, GFPT1, HSPH1, VEGFA, SLC2A1, PDIA4, HPCAL1, SRPRA, SZRD1, SUPT5H, ERH, STT3A, SLC7A1, XPOT, SEC13, COPB2, DAZAP1

Decreased expression (100):
- GAPDH (glyceraldehyde-3-phosphate dehydrogenase)
- GBE1 (1,4-alpha-glucan branching enzyme 1)
- IMMP2L (inner mitochondrial membrane peptidase subunit 2)
- ANKRD12 (ankyrin repeat domain 12)
- RPS2 (ribosomal protein S2)
- RPS6 (ribosomal protein S6)
- DSCAM (DS cell adhesion molecule)
- TMTC2 (transmembrane O-mannosyltransferase targeting cadherins 2)
- PATJ (PATJ crumbs cell polarity complex component)
- ITGA2 (integrin subunit alpha 2)
- NPM1 (nucleophosmin 1)
- ASPH (aspartate beta-hydroxylase)
- PLAUR (plasminogen activator, urokinase receptor)
- TPT1 (tumor protein, translationally-controlled 1)
- VMP1 (vacuole membrane protein 1)
- ZNF638 (zinc finger protein 638)
- USP34 (ubiquitin specific peptidase 34)
- RPS8 (ribosomal protein S8)
- KDM4C (lysine demethylase 4C)
- PLOD2 (procollagen-lysine,2-oxoglutarate 5-dioxygenase 2)
- COPB1 (coat protein complex I subunit beta 1)
- MT2A (metallothionein 2A)
- NAP1L1 (nucleosome assembly protein 1 like 1)
- P4HA1 (prolyl 4-hydroxylase subunit alpha 1)
- CTNND1 (catenin delta 1)
- PRELID2 (PRELI domain containing 2)
- OGA (O-GlcNAcase)
- CSNK1A1 (casein kinase 1 alpha 1)
- CALM2 (calmodulin 2)
- ZBTB20 (zinc finger and BTB domain containing 20)
- MYO9A (myosin IXA)
- SETD5 (SET domain containing 5)
- MBD5 (methyl-CpG binding domain protein 5)
- AKAP9 (A-kinase anchoring protein 9)
- RPL37A (ribosomal protein L37a)
- RBM39 (RNA binding motif protein 39)
- GOLGB1 (golgin B1)
- LUC7L3 (LUC7 like 3 pre-mRNA splicing factor)
- SLC2A3 (solute carrier family 2 member 3)
- ZFAND3 (zinc finger AN1-type containing 3)
- GPHN (gephyrin)
- S100A10 (S100 calcium binding protein A10)
- SERPINB1 (serpin family B member 1)
- SPTAN1 (spectrin alpha, non-erythrocytic 1)
- KTN1 (kinectin 1)
- RPLP2 (ribosomal protein lateral stalk subunit P2)
- NEBL (nebulette)
- CLTC (clathrin heavy chain)
- EIF1 (eukaryotic translation initiation factor 1)
- NKTR (natural killer cell triggering receptor)
- RNF24 (ring finger protein 24)
- MYCBP2 (MYC binding protein 2)
- SMYD3 (SET and MYND domain containing 3)
- APLP2 (amyloid beta precursor like protein 2)
- WWC2 (WW and C2 domain containing 2)
- PABPC1 (poly(A) binding protein cytoplasmic 1)
- TTC3 (tetratricopeptide repeat domain 3)
- ZSWIM5 (zinc finger SWIM-type containing 5)
- KIF5B (kinesin family member 5B)
- ASH1L (ASH1 like histone lysine methyltransferase)
- EZR (ezrin)
- TXNRD1 (thioredoxin reductase 1)
- DSPP (dentin sialophosphoprotein)
- RPS27A (ribosomal protein S27a)
- RPL26 (ribosomal protein L26)
- PARP4 (poly(ADP-ribose) polymerase family member 4)
- KMT2C (lysine methyltransferase 2C)
- RPL5 (ribosomal protein L5)
- RPS12 (ribosomal protein S12)
- SNX14 (sorting nexin 14)
- NF1 (neurofibromin 1)
- VCL (vinculin)
- ZNF654 (zinc finger protein 654)
- ZSWIM6 (zinc finger SWIM-type containing 6)
- RPL7 (ribosomal protein L7)
- GOLGA4 (golgin A4)
- RPL7A (ribosomal protein L7a)
- SLCO1B3 (solute carrier organic anion transporter family member 1B3)
- RPL11 (ribosomal protein L11)
- TJP1 (tight junction protein 1)
- TRIP12 (thyroid hormone receptor interactor 12)
- KMT2E (lysine methyltransferase 2E (inactive))
- RPS3 (ribosomal protein S3)
- CTNNB1 (catenin beta 1)
- CDK19 (cyclin dependent kinase 19)
- PAPOLA (poly(A) polymerase alpha)
- RSPH3 (radial spoke head 3)
- HIVEP2 (HIVEP zinc finger 2)
- RPL32 (ribosomal protein L32)
- SON (SON DNA and RNA binding protein)
- RPL31 (ribosomal protein L31)
- JMJD1C (jumonji domain containing 1C)
- BNIP3L (BCL2 interacting protein 3 like)
- NPEPPS (aminopeptidase puromycin sensitive)
- RAB10 (RAB10, member RAS oncogene family)
- ZC3H12B (zinc finger CCCH-type containing 12B)
- MCL1 (MCL1 apoptosis regulator, BCL2 family member)
- BBX (BBX high mobility group box domain containing)
- PNISR (PNN interacting serine and arginine rich protein)
- KDM2A (lysine demethylase 2A)

Set: Phenytoin (sodium)_HCT15
Phenytoin (sodium) perturbation in HCT15 cell line (Tahoe Therapeutics)
